Organism: Mus musculus
Source: Enrichr library RNAseq Automatic GEO Signatures Mouse
Set type: genes differentially expressed between conditions of a GEO RNA-seq study

Up-regulated or higher (250):
Aaas, Abca3, Abca7, Abcb6, Abcc1, Abcc4, Abcd4, Adh7, ADSS, Aen, Ahcyl1, AI314180, Akr1c18, Aldh2, Aldh3a1, Ampd3, Ankrd33b, Aopep, Arhgap22, Arrdc3, Atf5, Atp1a1, B3galnt2, BC029722, Bcl6,
Blvrb, Brd2, Camk1d, Carhsp1, Cat, Cbr3, Ccdc141, Cd151, Cd80, Cdk2ap2, Cdkn1a, Cep164, Cgas, Chpf2, Clcf1, Cnbp, Cnnm2, Cpne2, Cpped1, Crip2, Crocc, Crybg3, Csrnp2, Cst6, Cyb5a,
Ddit4l, Dgcr8, Diaph1, Dmpk, Dnaja1, Dusp18, Ednrb, Emd, Emp1, Entpd5, Ephx1, Erc1, Esd, Ets1, Fam111a, Fam234a, Fbxo34, Fjx1, Flvcr1, Flywch1, Fnbp1, Fndc10, Fosl1, Frmd8, Fzd4,
G6pdx, Gas2l1, Gbe1, Gclc, Gclm, Gdf15, Gfod1, Gja1, Gm10182, Gm13237, Gpc2, Gpr137b, Gss, Gsta3, Gsta4, Gstm1, Gstp1, Gstp2, Gtse1, Gsr, Heph, Hk1, Hmga1, Hmga1b, Hmgb2,
Hmgn1, Hmgn2, Hmox1, Hsd17b7, Hsp90aa1, Hspa1b, Hspa4l, Hspb8, Hsph1, Iffo1, Inka2, Itga2b, Jpt1, Jup, Kansl2, Kcnh1, Kif2a, Klf4, Klhl26, Layn, Lcor, Lpar1, Lrp8, Lrrc20, Lrrc61,
Lzic, Macir, Mafg, Mcm7, Mdm2, Med22, Medag, Mettl27, Mfap3l, Mfsd6, Mink1, Pfn2, Msl3l2, Musk, Myh9, Myo9b, Myzap, Nacc1, Nck2, Ndc1, Ngf, Niban2, Nid1, Nploc4, Nptx1,
Nqo1, Ntn4, Nup93, Odc1, Oga, Osgin1, Ostf1, Pacsin2, Panx1, Pcdh7, Pcsk7, Pde12, Peg10, Pgd, Pik3cb, Pir, Pitpnm1, Pla2g4a, Plce1, Plpp1, Pnpla2, Pop1, Prdx6, Prkx, Prmt6,
Procr, Psmd11, Psmd5, Psrc1, Ptgr1, Ptgr3, Ptgs2, Ptp4a3, Pxn, Rab31, Raf1, Rangap1, Rbm14, Rgmb, Rhbdd1, Rida, Rnf11, Rtn4, Samd4b, Scarb1, Scmh1, Sema7a, Serpinb6a, Sesn2, Sh2b3,
Shisa4, Slc19a2, Slc1a4, Slc20a2, Slc22a23, Slc22a4, Slc30a4, Slc35e4, Slc43a2, Slc48a1, Slc5a3, Slc7a11, Slc8b1, Spen, Sqor, Srxn1, Stk10, Sun2, Taldo1, Tbc1d2, Tent4b, Tgfbr2, Tmco4, Tmem117, Tmem38a,
Tmem43, Tmem63b, Tmtc4, Tnfrsf10b, Tpd52, Traf4, Tshz1, Tspan5, Ttyh3, Tubb4b, Tubgcp4, Twf1, Txn1, Txnrd1, Ube2o, Usp20, Vgf, Xpo1, Ypel5, Ywhag, Zbtb7b, Zdhhc18, Zfp365, Zfpm1, Zyx

Down-regulated or lower (250):
A4galt, Acat1, Acsl1, Acta2, Adam33, Adamts10, Adamts4, Adamtsl3, Adgra2, Adhfe1, Agtr1a, Aldh18a1, Alpk1, Apod, Appl2, Arhgdib, Arhgef28, Arl1, Arsj, Atp2b4, B3galnt1, Bcl3, Birc3, Brd8, Brsk1,
C1ra, C1rb, C1s1, C1s2, C3, C4b, Ca13, Camkk2, Casp4, Cbln1, Cbr2, Cc2d2a, Ccl2, Ccl5, Ccl7, Ccl9, Ccn2, Cdc42ep3, Cdh11, Cdk1, Cemip, Cfb, Chl1, Chst15, Cilp,
Clec14a, Cmya5, Col24a1, Col8a2, Cp, Crispld2, Csrp1, Cwc22, Cx3cl1, Cxcl1, Cxcl12, Cxcl16, Cxcl5, Cybb, Cygb, Cyp1b1, Cyp7b1, Dab2, Dclk1, Dcn, Dram1, Draxin, Dync2li1, Ednra, Lbp,
Eif2a, Emc2, Enpep, Enpp2, Epas1, Epha4, Exosc10, Fam20c, Fas, Fgfr2, Fibin, Fst, Fstl1, Fubp1, Gabpa, Galnt9, Gas7, Gbp2, Gbp6, Gdf11, Ggt5, Glrx, Gm43302, Gng2, Gnptab,
Gpm6b, Gpr176, Gpx3, Grem1, Grem2, Gsap, Gxylt2, H2-T23, Hnrnpa1, Hps5, Hr, Hs6st2, Icam1, Idh2, Igdcc4, Igfbp5, Igsf10, Il13ra2, Il1r1, Insig2, Irak3, Ism1, Itpkb, Jak2, Kctd12,
Lcn2, Lgals9, Lgi2, Lifr, Lima1, Lmcd1, Lmo4, Lonp2, Lrp3, Lum, Megf6, Mfap2, Mgat3, Mkx, Mmp13, Mmp3, Mmp9, Mylk, Myo1b, Myo7a, Nadk, Nek6, Nfatc4, Nfkbia, Nkd2,
Nnt, Npy1r, Nudt4, Oxct1, P3h2, Pcdh18, Pcp4l1, Pde1a, Pde4b, Pdk1, Pear1, Pfkfb3, Phyhd1, Pianp, Pid1, Pik3c2b, Pik3ip1, Plaat3, Plscr1, Plscr4, Ccn3, Plxna2, Podn, Ppp1r15b, Ppp1r3b,
Ppp3cb, Prickle1, Prr16, Prss23, Psmb8, Ptx3, Pxylp1, Pyroxd2, Rai14, Ramp2, Rbm39, Rgs4, Rhoj, Rnf144a, Rnf150, Rpl7a, Rrad, Rspo2, Rspo3, Rundc3a, Saa3, Scara3, Seh1l, Serpina3e-ps, Serpina3f,
Serpina3g, Serpina3h, Serpina3i, Serping1, Sgpp1, Sh3pxd2a, Shfl, Sim2, Slc10a6, Slc11a2, Slc16a1, Slc1a3, Slc39a14, Slc39a8, Slc43a3, Slc4a4, Slc6a17, Slc7a2, Slc9a9, Smoc2, Snai2, Snw1, Socs3, Sod2, Srsf1,
Ssbp2, Steap4, Stk17b, Tagln, Tceal8, Tgfbi, Tial1, Tifa, Tlr2, Tmem176a, Tmem176b, Tmsb4x, Tmx4, Tnfaip2, Tnfaip3, Tnip1, Tpm1, Ube2e2, Usp53, Vcam1, Vegfc, Wdr6, Wfdc17, Zc3h12a, Zfp949

Set: Throughput Molecule Screening Nrf2-Dependent GSE130294 7
Study: GSE130294
